Set: BRD-K02581333_Protein Tyrosine Phosphatase Inhibitor IV_HCC515_6.0_h_10.0_um
Species: Homo sapiens
Database: Harmonizome dataset LINCS L1000 CMAP Signatures of Differentially Expressed Genes for Small Molecules
Set type: small molecule perturbation
Association: gene-small molecule associations by differential expression of gene following small molecule perturbation
Measurement: gene expression by L1000 assay

Increased expression (71):
1060P11.3 ALOX5AP APBB2 APOB APOBEC3B ARG2 ARMCX2 AZGP1 CCDC86 CFB CHI3L1 CHST1 CLU CNN3 CP CRABP2 DEPP1 DUSP1 EREG EXT1 FCER1A FCHO1 GJA1 GNA15 GPNMB
HDAC9 HSPA1A IFNAR1 IGHM IGL JCHAIN KRT19 KRT23 LAPTM4B LDOC1 MMD MTA1 MUC16 NFIL3 NNMT NPTX2 NQO1 NXN ORC1 ORM1 PDGFRA PEA15 PEG10 PFKM PIK3CD
PLA2G4A PLEKHM1 PLOD2 PMP22 PON3 RRS1 RTN2 SERPINB2 STAP1 STC2 SUPV3L1 TFAP2C TGFB1 TM4SF1 TMEM158 TMPRSS3 TNNT1 TPM4 TRIB3 VTCN1 ZNF395

Decreased expression (79):
ABCA8, ABHD2, ADIRF, ALDH1A2, ALDH1A3, AMACR, ASPA, BIRC2, CALB1, CBR3, CDH2, COL9A3, COX5A, CRK, CTSH, CXCL12, CXCL14, CXCL3, DACH1, DHRS9, DKK1, EDNRB, EGFR, EGR3, ENPP1,
ERAP2, FABP7, FOLR1, GAA, GAS7, GATM, GNAI1, GPATCH8, GPM6B, HES1, IGF1, IGF1R, ITGA6, KCNJ16, LAMC2, LPCAT1, MAGT1, MFAP3L, MGP, MID1, MYH11, NFIB, NGRN, NR2F2, OLFML2B,
PCDH9, PDZK1, PEBP1, PLP1, PLPP1, PODXL, RBMS1, RELN, RNASET2, RPL38, RPS11, SLC26A2, SLC27A2, SLC39A8, SMARCC1, ST6GALNAC2, SYNE1, SYT1, TBX2, TFF3, THBS1, TMEM47, TMEM87A, TMT1A, TSPAN8,
VSNL1, WIF1, ZBTB18, ZBTB20
